# GSE153443 1 V 3 DECITABINE HUMAN

Organism: Homo sapiens
Source: Enrichr library RummaGEO DrugPerturbations 2025
Set type: genes differentially expressed after treatment with a drug or compound
Resource: https://rummageo.com/

Up-regulated or higher (309):
ABLIM3, ACACB, ACR, ACTL10, ACTL7B, ADAD1, ADAD2, ADIRF, ADSS1, AJUBA, AK5, AQP3, ARHGEF5, B3GALT4, BAG3, BDKRB1, BECN2, BFSP1, BOLL, BRDT, BTBD18, C1orf115, C4orf54, CALB1, CALCB,
CBR1, CCDC73, CD109, CD19, CFAP95, CHADL, CHI3L2, CHST13, CKM, CLCN4, CLEC2L, CNMD, CNRIP1, CPLX3, CSAG1, CSRP1, CT45A1, CT45A10, CT47A1, CTAG1B, CTAG2, CTHRC1, CTLA4, CTSC, CXCR4,
CYP27A1, DAZL, DCAF12L2, DCAF4L1, DCAF4L2, DDX43, DDX53, DENND2D, DGKE, DKK1, DLX2, DMRTB1, DNAH12, DNAH8, DPEP3, DUSP12, DYNLT3, ECHDC3, EGFLAM, EID3, ELAPOR2, EPHX2, EZHIP, FABP5, FAM162B,
FAM228A, FAM241B, FAM50B, FBXO32, FDXR, FKBP6, FKBP9, FMR1NB, FRZB, FTHL17, GABRQ, GABRR1, GAGE1, GAGE12F, GAGE12J, GAGE2E, GALNT11, GCNA, GCSAM, GLB1L3, GMNN, GPAT2, GPD1, GPR143, GPR150,
GSN, GTSF1, H2AB2, H2AC19, H2AJ, H3C7, HAAO, HAP1, HDGFL1, HENMT1, HEYL, HIC1, HLA-A, HORMAD1, HOXA9, HRNR, HSF5, HSPA2, HSPB6, HUS1, HYDIN, IER5L, IFITM3, IGBP1C, IHO1,
INTS6L, IPCEF1, KCNH3, KCNN4, KCNS1, KCNV2, KDELR3, KHNYN, KL, KLF14, KLK2, LGALS1, LGALS3, LGALS9, LIN28B, LIPG, LRRN4CL, LUZP4, LYSMD4, MAB21L2, MAGEA1, MAGEA11, MAGEA12, MAGEA2, MAGEA2B,
MAGEA3, MAGEA4, MAGEA6, MAGEA8, MAGEA9B, MAGEB1, MAGEB17, MAGEB18, MAGEB2, MAGEB6, MAGEC1, MAGEC2, MAP1LC3A, MAP7D2, MARVELD1, MID2, MINDY4, MINDY4B, MORC1, MPC1L, MSL3B, MTNR1B, MUC15, MYBPHL, MYL12A,
MYO7A, MYO7B, NAA11, NKAPL, NR5A1, NRIP3, NTMT2, NUP62CL, NUTM1, NXT2, OLFML2B, OOEP, OSBPL10, P4HA3, PAGE1, PAGE2, PAGE2B, PAGE5, PAPLN, PASD1, PCDHA13, PCDHB11, PCDHB15, PDCL2, PDE6A,
PDGFRB, PDIA5, PHF11, PICK1, PIWIL2, PIWIL4, PLAAT5, PLBD1, PLEKHB1, PLEKHG4, PLIN2, PNMA5, PNMA6E, POMC, POTEM, POU2AF2, POU3F1, PPP1R2C, PPP4R3C, PRAME, PRDM13, PRR20G, PRR23C, PTGDS, PTH2R,
PTPRN, PXYLP1, PYCARD, RAB32, RAB34, RBMXL3, RBP1, RCN3, RGN, RHOXF1, RHOXF2, RHOXF2B, RNF17, ROGDI, RPL10L, RTN4RL2, SELENBP1, SERTAD2, SH2D1B, SH3BP5, SIX2, SLC12A7, SLC16A3, SLC22A15, SLC25A20,
SLC25A31, SLC35G2, SLC5A12, SLC6A17, SOX30, SPATA22, SPATA31H1, SPHKAP, SSX1, SSX2, SSX2B, SSX3, SSX4, SSX5, STEAP1, STK26, SYCP3, TAF1L, TAF7L, TBC1D8B, TDRD1, TDRD12, TDRD15, TDRD9, TEX11,
TEX13C, TEX14, TFDP3, TGIF2LX, TKTL1, TKTL2, TLCD4, TLR1, TLX3, TMEM106A, TMEM171, TMEM207, TMEM216, TMPRSS2, TNFRSF10D, TNFSF9, TP63, TRIP6, TSPYL5, TSPYL6, TSTD1, TTR, TUBA3C, TUBA3D, TUBA4A,
USP26, VCX, VCX2, VCX3B, VILL, VWA1, XAGE1A, ZNF518B, ZNF750

Down-regulated or lower (63):
AK2, ARHGAP33, CABLES2, CACNG4, CC2D1A, CDC25A, CDT1, CLASP1, CPT1B, DDX41, DHRS4, DHRS4L2, DIPK1B, DIRAS1, DNAJC11, DNM2, ERICH1, EVL, FDFT1, FSD1, FTO, GFER, GINS3, HCN2, HMGCS1,
INO80E, IQCE, LONP1, MAD1L1, MANEAL, MAPK12, MAZ, MED27, MMAB, MRPL15, MRPL58, MRPS7, MTSS2, MVK, NCOR2, NKAIN1, PGAM4, PMEPA1, PPIF, PPP5C, PSMG3, RAB33A, RRP1B, SF3B3, SFSWAP,
SLC19A1, SLX4, SMARCA4, TAFAZZIN, TEDC2, TFDP2, TRABD, TRAPPC9, TSSK6, VPS25, ZFPM1, ZNF414, ZNF536

Study: GSE153443
